Set: BRD-K17979415
Species: Homo sapiens
Database: Harmonizome dataset LINCS L1000 CMAP Chemical Perturbation Consensus Signatures
Set type: small molecule perturbation
Association: gene-small molecule associations by differential expression of gene following small molecule perturbation
Measurement: gene expression by L1000 assay

Increased expression (232):
HNF4A, SPTB, CD79B, PTPRCAP, TAGLN, MRPL2, OR10H1, AKAP4, SPIDR, B4GALT7, ELAC1, GYG1, MIR124-1HG, HOXA6, TMEM106B, MILR1, HMHB1, TRIAP1, TCEAL4, JPH3, HES2, WDR70, SASH3, KLF5, KCNIP2,
ACTG2, RPH3A, CEND1, OR2H1, NDUFB5, HOXD12, SMYD3, GABRA1, SCN2A, IGLL1, NPY, RAD51D, CCDC85B, PRDM16, VAX2, GLP1R, LYRM1, PDLIM3, TMOD1, POU3F4, MYH13, SSTR5, BANF1, CACNB4, KCNC4,
RMDN1, PAK1IP1, P2RX3, HUNK, MYT1L, NXT1, S100A5, BTBD1, ACTL7B, MTMR6, NIP7, AKIP1, LYRM4, SEMA6B, GRM1, HPD, TMSB4Y, MRPL20, CDH22, POU3F2, S1PR4, GRIN1, RNLS, YBX2, RPA3,
PKIG, ANKRD2, CNN1, SPEG, GFER, TPM1, HTR5A, PRDM9, FIBP, TNNT3, CDK6, PLEKHO1, NNMT, F2, ACTA2, JMJD4, NFIX, SURF2, PHF7, CRX, LSM6, ADRA2B, PPP1CB, OPRL1, GEMIN6,
ANKRD53, FPR1, CARD9, PFN2, MSI1, H2AC18, FPGS, LRRC40, RWDD2B, SLC19A4P, OSM, DCUN1D1, PKD1L1-AS1, LDHA, VPS51, GET3, BAHCC1, NABP2, GHRHR, APOA4, SNAP91, WSCD2, PKD2L1, LRRN3, GPR45,
G0S2, GPR37L1, RNASEH2B, MRPL57, FAT2, SPIN1, ICOSLG, FZD1, GADD45GIP1, TIPRL, C1D, SOX15, USE1, APOA1, COX7A1, SIRT5, AAK1, C3AR1, SNRPG, EVI2A, CORT, MAK16, MAP1LC3C, KRAS, ACTR1B,
CRACDL, NDUFB7, SLC27A5, RARRES2, EPO, COA7, FGGY, NKX2-8, MYL9, PIAS2, GALNT1, APOC2, PDSS2, PNPO, CCL24, CPPED1, HAND1, MT1E, VPREB1, CSN3, ST7L, UMPS, NCBP2, HTR3B, BMERB1,
GRM4, ADGRE2, YIF1A, ERI3, TIMM10, CCL21, GBX2, PRKCI, BIRC5, MXRA7, WSB1, KRT16, NTM, POLL, HOXC8, ZNRD2, CDH18, COX11, SMARCD3, ADGRF1, MRPS15, LSM12, FOLR3, CACNA1S, KIF25,
ABHD14A, PRR16, PRDM12, MRPL48, MED18, KRR1, MRTO4, H6PD, SHBG, SLC12A5, GPR35, NDUFA9, SIKE1, NSG2, SMARCE1, STXBP2, ADRA2C, VASP, LINC02249, PARD6A, SYCP1, NUP54, GET1, TFR2, APOA2,
KRTAP1-1, PELP1, ACTL6B, ONECUT2, DIPK1A, EEF1AKMT2, DUSP26

Decreased expression (253):
RBM6 CDK2 GNE HNRNPA1 IQGAP1 EPRS1 AACS RBM5 MCM3AP WNK1 SEC31A ZC3HAV1 KDM6A BTAF1 KHDC4 ZNF227 GNRH1 PMEL FBXL7 IGF2R WAPL HSP90B1 SON TRIP12 TPR
TTC21B GJC1 NFX1 PI4K2A HIVEP1 USP6NL SECISBP2 ZNF83 BTG2-DT DNAJA1 ZNF510 GCC1 BTRC PIGG UPF3B RANBP2 ZNF609 UBR4 DUSP14 GRB10 AHCYL2 SEMA4D ADAR RBBP6 ZRSR2
VCP ENTREP3 CNOT1 ZSCAN32 RAPGEF2 SLTM MARS1 SETD4 SMIM14 PIAS3 ATXN7 VPS39 MDC1 PATJ POU2F1 AOC2 OGA EZH1 TMBIM6 XBP1 POLR1HASP SEC16A EEF1A1 NUP205 ADAMTS9
FOXJ3 ZNF304 HNRNPDL ACAD8 KDM3A ARHGEF2 AFF1 ADCY6 ZBTB5 EP400 DYNC1H1 ZNF638 HERPUD1 NKTR EFNA1 BTNL2 AFF4 YY1AP1 CREB3L2 EDRF1 PNISR KLHL18 UBAP2 ECPAS PIAS1
HSD17B4 ZNF211 EPHX3 BCL9 ZBTB40 SRPK1 CUX1 SPTBN5 NPIPA1 SEMA4A TNPO3 AP3B1 CAPN6 ZBTB39 TCP1 ZC3H11A FEM1C ZNF480 FNBP4 TMEM131 MARF1 COBL DCTD CASK ZNF75D
NCK2 BTBD18 USP9X SEC63 SPTLC2 RAB3GAP1 AHNAK HLA-C ARHGAP32 PTBP1 HMOX1 BCL2L13 CEMIP2 BAG3 SNRNP200 ATF7IP2 CCNJ PPARD NXF1 FARP2 RNF10 PKD1P1 PI4KA PSIP1 MIEF1
SLC6A16 UNC13B PRPF3 SRP14 SETD5 EIF4H GIGYF2 ENDOU AQR EEIG1 WARS1 CTNNA1 SMARCC1 PDIA6 MLANA SNX29 PLP1 ATG2B ZBTB14 RFC1 TSPAN3 HSPA5 FKBP11 DCT SUSD5
ZBTB3 MAPK8 PRRC2C ZFAND5 LHCGR SMO CS AARS1 RPN2 MAST4 ZNF84 PCSK5 MLPH ALG13 SNX29P2 NUCLEOLIN IARS1 NEMP1 SF3A1 ADGRG6 CLK2 PLD1 CEP85 TMEM255A TPPP3
SETD2 MYO1E ETFDH KNTC1 ATP5F1B ZNF208 COPA CENPC HERC2 RSRP1 LUC7L2 CFAP44 ARID5B CREBBP ADCY7 THAP9-AS1 NACA XPOT MAP4K4 ACO1 RBM47 RACK1 MARK3 UPF2 NOTCH2NLA
ZFC3H1 MSN TSC22D3 GON4L MPZ PDE8A HSPA6 SLC7A1 SECISBP2L MAN2A1 PABPC3 LRBA PHF10 RFX5 GPATCH2 HLA-F ANKRD17 SSH1 NPHP4 RSRC2 DDX5 PRKDC TFG PITPNA MIA
ZNF419 PLAG1 SMC1A
